Olanzapine_NCI-H661
Homo sapiens, Harmonizome dataset Tahoe Therapeutics Tahoe 100M Perturbation Atlas

Olanzapine perturbation in NCI-H661 cell line (Tahoe Therapeutics)

Set type: drug perturbation
Association: gene-drug perturbation associations by differential expression of gene following drug perturbation
Measurement: gene expression by RNA-seq

Increased expression (100):
- NTM (neurotrimin)
- HNRNPA1 (heterogeneous nuclear ribonucleoprotein A1)
- COL11A1 (collagen type XI alpha 1 chain)
- TENM3 (teneurin transmembrane protein 3)
- UACA (uveal autoantigen with coiled-coil domains and ankyrin repeats)
- SAMD4A (sterile alpha motif domain containing 4A)
- ZSWIM6 (zinc finger SWIM-type containing 6)
- PCLO (piccolo presynaptic cytomatrix protein)
- APLP2 (amyloid beta precursor like protein 2)
- PCDH7 (protocadherin 7)
- FAT1 (FAT atypical cadherin 1)
- PDE4D (phosphodiesterase 4D)
- FOXG1 (forkhead box G1)
- ZNF608 (zinc finger protein 608)
- ITSN2 (intersectin 2)
- SPTBN1 (spectrin beta, non-erythrocytic 1)
- NSUN6 (NOP2/Sun RNA methyltransferase 6)
- MYH9 (myosin heavy chain 9)
- EEF2 (eukaryotic translation elongation factor 2)
- PPP3CA (protein phosphatase 3 catalytic subunit alpha)
- EIF3A (eukaryotic translation initiation factor 3 subunit A)
- EXT1 (exostosin glycosyltransferase 1)
- POLR2B (RNA polymerase II subunit B)
- CDC42BPA (CDC42 binding protein kinase alpha)
- DIDO1 (death inducer-obliterator 1)
- ZNF638 (zinc finger protein 638)
- HDAC9 (histone deacetylase 9)
- MAML2 (mastermind like transcriptional coactivator 2)
- DYNC1H1 (dynein cytoplasmic 1 heavy chain 1)
- EIF4B (eukaryotic translation initiation factor 4B)
- WWOX (WW domain containing oxidoreductase)
- CFL2 (cofilin 2)
- ZNF146 (zinc finger protein 146)
- DST (dystonin)
- EVI5 (ecotropic viral integration site 5)
- RPL3 (ribosomal protein L3)
- PHC3 (polyhomeotic homolog 3)
- EXOC4 (exocyst complex component 4)
- SPTAN1 (spectrin alpha, non-erythrocytic 1)
- HERC1 (HECT and RLD domain containing E3 ubiquitin protein ligase family member 1)
- TAF4 (TATA-box binding protein associated factor 4)
- CCN2 (cellular communication network factor 2)
- BRD2 (bromodomain containing 2)
- TGFB2 (transforming growth factor beta 2)
- CD55 (CD55 molecule (Cromer blood group))
- GLS2 (glutaminase 2)
- XPO1 (exportin 1)
- FLNA (filamin A)
- PCDH18 (protocadherin 18)
- BNIP3 (BCL2 interacting protein 3)
- ACIN1 (apoptotic chromatin condensation inducer 1)
- UTRN (utrophin)
- CRIM1 (cysteine rich transmembrane BMP regulator 1)
- WDPCP (WD repeat containing planar cell polarity effector)
- DNAH14 (dynein axonemal heavy chain 14)
- NPAS3 (neuronal PAS domain protein 3)
- PCM1 (pericentriolar material 1)
- SRRM2 (serine/arginine repetitive matrix 2)
- OSBPL10 (oxysterol binding protein like 10)
- PBX3 (PBX homeobox 3)
- CTBP2 (C-terminal binding protein 2)
- COL4A5 (collagen type IV alpha 5 chain)
- PPFIBP1 (PPFIB scaffold protein 1)
- NRIP1 (nuclear receptor interacting protein 1)
- SHB (SH2 domain containing adaptor protein B)
- EEF1G (eukaryotic translation elongation factor 1 gamma)
- VIM (vimentin)
- HYCC1 (hyccin PI4KA lipid kinase complex subunit 1)
- AGAP1 (ArfGAP with GTPase domain, ankyrin repeat and PH domain 1)
- KMT2D (lysine methyltransferase 2D)
- COL5A2 (collagen type V alpha 2 chain)
- EIF4G3 (eukaryotic translation initiation factor 4 gamma 3)
- ANKS1A (ankyrin repeat and sterile alpha motif domain containing 1A)
- TPM3 (tropomyosin 3)
- LAMC1 (laminin subunit gamma 1)
- SPATS2L (spermatogenesis associated serine rich 2 like)
- MACROD2 (mono-ADP ribosylhydrolase 2)
- DSCAM (DS cell adhesion molecule)
- HECTD4 (HECT domain E3 ubiquitin protein ligase 4)
- SRSF11 (serine and arginine rich splicing factor 11)
- RUNX1T1 (RUNX1 partner transcriptional co-repressor 1)
- TBL1X (transducin beta like 1 X-linked)
- NCAM2 (neural cell adhesion molecule 2)
- TEAD1 (TEA domain transcription factor 1)
- BIRC6 (baculoviral IAP repeat containing 6)
- ZC3H12B (zinc finger CCCH-type containing 12B)
- CEP250 (centrosomal protein 250)
- MACF1 (microtubule actin crosslinking factor 1)
- ARID1B (AT-rich interaction domain 1B)
- TAF3 (TATA-box binding protein associated factor 3)
- HADHB (hydroxyacyl-CoA dehydrogenase trifunctional multienzyme complex subunit beta)
- TRIM2 (tripartite motif containing 2)
- DDX3X (DEAD-box helicase 3 X-linked)
- CTNNB1 (catenin beta 1)
- BNC2 (basonuclin zinc finger protein 2)
- YBX1 (Y-box binding protein 1)
- SRSF5 (serine and arginine rich splicing factor 5)
- RAB11FIP3 (RAB11 family interacting protein 3)
- NFIB (nuclear factor I B)
- HSPA9 (heat shock protein family A (Hsp70) member 9)

Decreased expression (100):
HSPA5, PTMA, ADGRL2, CDH10, BACH2, TMSB10, RPS16, GAPDH, AHNAK, ROBO1, SPAG9, ARL6IP1, ITGAV, CTNNA3, PHIP, KDM3A, CAMTA1, TRPS1, WSB1, NRG1, ZNF217, ERBB4, PCDH9, PPP1R12A, GPC3,
EMP1, RHEB, NUCKS1, STAG2, SEMA3D, ACTG1, MARCHF6, MAP4, SLC5A3, GNAS, TTC28, PNISR, PLPP1, SNX6, MKI67, MYL12B, KHDRBS1, CXADR, DYRK1A, MARCKS, B2M, ANXA2, MRPS30, PFN1, CTNNA2,
RBM39, TMSB4X, COL1A2, HCN1, NIPBL, MEIS2, SLC38A2, RPS21, G2E3, MAP3K2, SEMA3A, UBR5, CBX3, H1-0, TOP2A, ITGB1, CHD1, TPT1, FAM171B, NOP58, KCNQ5, TUT4, CENPE, RBMS3, NAP1L1,
CALR, SRP54, RPL26, ANKRD12, SHROOM3, MRPS6, RPS8, RPL35A, BMPR2, RTN4, RAD21, CAVIN1, COL3A1, TOX, STRN3, YWHAE, ZC3HAV1, DEK, SSR3, AP3B1, CDH4, TMEM41B, YES1, ARF1, CAPZA1
